Silenced gene: NELFB
Species: Homo sapiens
Database: CM4AI KOLF21J CRISPRi Gene Perturbation Atlas, Harmonizome

Up-regulated genes (244):
C1QL3, LOXL4, ZNF726, LY6E, MMP12, INTS15, VSX2, PITX2, TBC1D8, ARHGAP40, CAGE1, CYP4F12, ZNF184, GARIN1A, CNTFR, TM4SF1, CHRNB3, PRKCI, RPA4, PTP4A1, B3GALT2, KCNS1, HMGCS2, WDR24, TMEM184A,
MYZAP, FZD9, DMBX1, CR2, ALDH3B2, GINS4, DAAM1, YIPF7, ESAM, RFPL2, LYLDT1, ZDHHC3, HES2, SCNN1G, PDCD1LG2, NPIPB15, PRICKLE4, ODAD4, IQCB1, GLB1L3, ARMCX5-GPRASP2, H3C14, LIMS3, TMEM40, PTPN20,
EXOC3L1, FBF1, CCR7, CLEC4D, TBC1D3L, SRPK3, FRMD7, CFAP206, RP1, LTB4R2, MBLAC1, IGIP, NSUN5, FIMP1, TNR, FTCD, SUPT20HL2, GNG14, GSTT2B, SLC6A7, SIX1, GNGT2, AMBN, GLCE, MRGPRE,
ACADM, PRSS33, BTNL8, PRB3, SIGLEC11, P2RY13, SNX24, MID2, CATSPER3, CSDE1, TAS2R43, HRH1, DUSP26, PGAM4, EFCAB3, GPR4, OR2A25, C11orf87, PTPN13, DNMT3L, OR2A5, SLC6A13, SBK3, PTGS2, H1-0,
C9orf57, ZNF689, TNIP1, NOG, INSRR, BTNL3, CNGA4, PAX7, KIF16B, HNF1B, MIP, TUBB1, CHKA, PTPN7, ESR1, CCR3, RHAG, ABRA, TMIGD2, MUC20, GUCY1A2, FAM90A26, ZBTB16, MPO, ARHGEF3,
RSPH10B2, OR2AG1, CALHM1, LRRC31, GDF6, TCERG1L, CFAP107, CGB2, ULBP3, SPOUT1, STAM, RGPD1, UNC45B, VSTM2L, SPEF1, ATOH7, CD226, GPR85, IL36G, AKR1D1, SHBG, RIIAD1, PARP3, SPMAP1, DNAJC22,
ZC3H12D, NTRK1, RRAGC, OR12D2, DMRTC1, DLX4, ASIC4, FAM90A1, CADPS, BOC, H4C12, CBX2, UBQLNL, ENTPD1, FBXL8, NACA2, CALR3, MINDY4B, PRSS54, OSBPL7, MYOZ2, PITX1, BCL2A1, OPRK1, BTBD19,
SLC22A9, PLIN1, SCN2B, GREM1, MYD88, NTNG1, POTEI, ADH6, ZMYND15, RASAL2, LRIG1, GDF10, CD28, ABHD1, STRC, ORM2, GRIN3A, MEP1B, KLHL6, MUC5B, ZPLD1, BNC1, RP1L1, GLT1D1, PCDHA2,
TM4SF5, TRPC7, PON1, EBF2, WFDC9, ANO9, ZNF764, CAPNS2, IDI2, LRRC56, TSHZ1, TFAP2A, R3HDML, SLC22A10, NAT16, SMIM23, RSAD2, TRAK2, IMPG2, ATAD2B, BRDT, SFI1, DHH, CLEC2L, PCDHB7,
WEE2, WNT8B, CRYBB2, POPDC2, ATOH1, CHAD, ADH1A, GABRD, AQP7, DKK4, ARCN1, H4C14, FAM90A12, S100A14, ITPKA, SYNE3, SLITRK6, RAB44, TMEM217
